Organism: Homo sapiens
Source: Enrichr library LINCS L1000 Chem Pert
Set type: genes differentially expressed after treatment with a drug or compound
Resource: https://clue.io/

Up-regulated or higher (24):
- XBP1 (X-box binding protein 1)
- MPP3 (MAGUK p55 scaffold protein 3)
- OGT (O-linked N-acetylglucosamine (GlcNAc) transferase)
- IGF2R (insulin like growth factor 2 receptor)
- ADRA1A (adrenoceptor alpha 1A)
- FGF14 (fibroblast growth factor 14)
- DNAJC9 (DnaJ heat shock protein family (Hsp40) member C9)
- TADA3 (transcriptional adaptor 3)
- BMAL1 (basic helix-loop-helix ARNT like 1)
- ALDH18A1 (aldehyde dehydrogenase 18 family member A1)
- LHCGR (luteinizing hormone/choriogonadotropin receptor)
- FUT1 (fucosyltransferase 1 (H blood group))
- PSG3 (pregnancy specific beta-1-glycoprotein 3)
- NTRK2 (neurotrophic receptor tyrosine kinase 2)
- INO80B (INO80 complex subunit B)
- KCND3 (potassium voltage-gated channel subfamily D member 3)
- CAPN1 (calpain 1)
- TCP11L1 (t-complex 11 like 1)
- TRPM3 (transient receptor potential cation channel subfamily M member 3)
- IL16 (interleukin 16)
- ABCC1 (ATP binding cassette subfamily C member 1 (ABCC1 blood group))
- IL17RC (interleukin 17 receptor C)
- DTX2 (deltex E3 ubiquitin ligase 2)
- SASH3 (SAM and SH3 domain containing 3)

Down-regulated or lower (14):
ATP6V1E1 ASB1 VAV3 EGFR CDC14B ADH5 CELA2B CASK SMNDC1 DHX34 TLCD3A SCRN1 PFKL ENPP1

Set: CPC006 PC3 6H-methylene blue-10.0
